Organism: Homo sapiens
Source: Harmonizome dataset Tahoe Therapeutics Tahoe 100M Perturbation Atlas
Set type: drug perturbation
Association: gene-drug perturbation associations by differential expression of gene following drug perturbation
Measurement: gene expression by RNA-seq

Increased expression (100):
- PALM2AKAP2 (PALM2 and AKAP2 fusion)
- HSP90B1 (heat shock protein 90 beta family member 1)
- ERO1A (endoplasmic reticulum oxidoreductase 1 alpha)
- POTEF (POTE ankyrin domain family member F)
- LDHA (lactate dehydrogenase A)
- NCEH1 (neutral cholesterol ester hydrolase 1)
- NFE2L2 (NFE2 like bZIP transcription factor 2)
- LOC102724023 (glutamine amidotransferase class 1 domain containing 3B)
- SMAD3 (SMAD family member 3)
- CD44 (CD44 molecule (IN blood group))
- IGFBP3 (insulin like growth factor binding protein 3)
- ITGB1 (integrin subunit beta 1)
- AKAP12 (A-kinase anchoring protein 12)
- SVIL (supervillin)
- MT2A (metallothionein 2A)
- MYH9 (myosin heavy chain 9)
- TXNIP (thioredoxin interacting protein)
- PLOD2 (procollagen-lysine,2-oxoglutarate 5-dioxygenase 2)
- EIF4G2 (eukaryotic translation initiation factor 4 gamma 2)
- CALM1 (calmodulin 1)
- B2M (beta-2-microglobulin)
- BIRC3 (baculoviral IAP repeat containing 3)
- HPCAL1 (hippocalcin like 1)
- ASPH (aspartate beta-hydroxylase)
- ADM (adrenomedullin)
- TIPARP (TCDD inducible poly(ADP-ribose) polymerase)
- ZFP36L1 (ZFP36 like 1 zinc finger CCCH-type)
- JARID2 (jumonji and AT-rich interaction domain containing 2)
- ETS1 (ETS proto-oncogene 1, transcription factor)
- YWHAZ (tyrosine 3-monooxygenase/tryptophan 5-monooxygenase activation protein zeta)
- SQSTM1 (sequestosome 1)
- AXL (AXL receptor tyrosine kinase)
- FTH1 (ferritin heavy chain 1)
- KTN1 (kinectin 1)
- SEMA3C (semaphorin 3C)
- ABTB2 (ankyrin repeat and BTB domain containing 2)
- VIM (vimentin)
- E2F7 (E2F transcription factor 7)
- ERC2 (ELKS/RAB6-interacting/CAST family member 2)
- SH3KBP1 (SH3 domain containing kinase binding protein 1)
- AGO2 (argonaute RISC catalytic component 2)
- ATP13A3 (ATPase 13A3)
- HLA-B (major histocompatibility complex, class I, B)
- DDIT4 (DNA damage inducible transcript 4)
- GOLGA2 (golgin A2)
- LOC112694756 (uncharaterized LOC112694756)
- RND3 (Rho family GTPase 3)
- FOS (Fos proto-oncogene, AP-1 transcription factor subunit)
- SLC4A7 (solute carrier family 4 member 7)
- RPS18 (ribosomal protein S18)
- NFKBIA (NFKB inhibitor alpha)
- PCBP2 (poly(rC) binding protein 2)
- RSRC2 (arginine and serine rich coiled-coil 2)
- IRAK2 (interleukin 1 receptor associated kinase 2)
- DGKD (diacylglycerol kinase delta)
- TPM3 (tropomyosin 3)
- SCD (stearoyl-CoA desaturase)
- ANXA2 (annexin A2)
- PABPC1 (poly(A) binding protein cytoplasmic 1)
- UBR2 (ubiquitin protein ligase E3 component n-recognin 2)
- ANXA1 (annexin A1)
- HBEGF (heparin binding EGF like growth factor)
- STAT3 (signal transducer and activator of transcription 3)
- GPC5 (glypican 5)
- FAF2 (Fas associated factor family member 2)
- RPL12 (ribosomal protein L12)
- NDRG1 (N-myc downstream regulated 1)
- QSER1 (glutamine and serine rich 1)
- PPP1R15A (protein phosphatase 1 regulatory subunit 15A)
- UACA (uveal autoantigen with coiled-coil domains and ankyrin repeats)
- HSP90AB1 (heat shock protein 90 alpha family class B member 1)
- CLIP1 (CAP-Gly domain containing linker protein 1)
- AFTPH (aftiphilin)
- PPDPF (pancreatic progenitor cell differentiation and proliferation factor)
- EIF5 (eukaryotic translation initiation factor 5)
- CAP1 (cyclase associated actin cytoskeleton regulatory protein 1)
- ENO2 (enolase 2)
- CD9 (CD9 molecule)
- HIVEP2 (HIVEP zinc finger 2)
- SLC2A3 (solute carrier family 2 member 3)
- CCNL1 (cyclin L1)
- TEAD1 (TEA domain transcription factor 1)
- BNIP3 (BCL2 interacting protein 3)
- CYP1B1 (cytochrome P450 family 1 subfamily B member 1)
- TOP2A (DNA topoisomerase II alpha)
- PPARD (peroxisome proliferator activated receptor delta)
- SASH1 (SAM and SH3 domain containing 1)
- LMNA (lamin A/C)
- TTC1 (tetratricopeptide repeat domain 1)
- MGAT5 (alpha-1,6-mannosylglycoprotein 6-beta-N-acetylglucosaminyltransferase)
- SNRNP200 (small nuclear ribonucleoprotein U5 subunit 200)
- CD55 (CD55 molecule (Cromer blood group))
- RDX (radixin)
- ACTG1 (actin gamma 1)
- FBXL5 (F-box and leucine rich repeat protein 5)
- UGCG (UDP-glucose ceramide glucosyltransferase)
- ZC3H15 (zinc finger CCCH-type containing 15)
- PACS1 (phosphofurin acidic cluster sorting protein 1)
- ENO1 (enolase 1)
- FNDC3A (fibronectin type III domain containing 3A)

Decreased expression (100):
ZC3HAV1, SMYD3, HMGA2, DST, AGAP1, HSPA5, ZBTB20, FUS, PNISR, HNRNPA2B1, PITPNC1, TAF1D, AKT3, TRPC4AP, TPT1, ATM, HSP90AA1, IMMP2L, THSD4, OGA, WAC, MON2, GOLGA4, PRSS23, RSF1,
PCCA, EXOC4, MBD5, ARB2A, BIRC6, ATG7, ACER3, UBC, ANKRD28, TRIP12, TAS2R14, RIGI, KCNMA1, BABAM2, ZMYND8, RPS27A, KMT2A, CALU, TBC1D5, CBFA2T2, CLTC, PPP6R3, MAPKAP1, DYNC2H1, EFNA5,
TCF12, DIAPH3, NUFIP2, NKTR, LPP, SLC2A13, PRELID2, SEMA3A, AP3B1, MBNL1, RAD51B, RAB10, CTNNB1, ARHGEF28, SPAG9, DPYD, ZC3H6, IGF2BP3, AP2B1, PARD3, NUCKS1, PTK2, PRH1, NF1, HNRNPC,
DDX46, AHNAK, BRIP1, ATG10, ANKRD36C, MARCHF6, AK1, DENND1A, BBX, ZNF638, LIMS1, ZC3H12B, ANKHD1, ZNF292, PICALM, SCLT1, MAP4K4, IGF1R, LCORL, GLS2, SPRED2, PRKCA, SRPK2, TTC17, ERBIN

Gene list: NG25_SW 1271
NG25 perturbation in SW 1271 cell line (Tahoe Therapeutics)
